Gene list: monorden-6178
Species: Homo sapiens
Database: Enrichr library Old CMAP
Set type: genes differentially expressed after treatment with a drug or compound
Resource: http://www.broadinstitute.org/cmap/

Up-regulated or higher (100):
- ALDH7A1 (aldehyde dehydrogenase 7 family member A1)
- ARVCF (ARVCF delta catenin family member)
- ATP2B4 (ATPase plasma membrane Ca2+ transporting 4)
- BAG3 (BAG cochaperone 3)
- BGN (biglycan)
- BST2 (bone marrow stromal cell antigen 2)
- CAP2 (cyclase associated actin cytoskeleton regulatory protein 2)
- CASP4 (caspase 4)
- CCDC170 (coiled-coil domain containing 170)
- CNGB3 (cyclic nucleotide gated channel subunit beta 3)
- CNMD (chondromodulin)
- COL4A2 (collagen type IV alpha 2 chain)
- CRYZ (crystallin zeta)
- CYP2C9 (cytochrome P450 family 2 subfamily C member 9)
- DDR1-DT (DDR1 divergent transcript)
- DDX51 (DEAD-box helicase 51)
- DICER1 (dicer 1, ribonuclease III)
- DNAJA1 (DnaJ heat shock protein family (Hsp40) member A1)
- DNAJB1 (DnaJ heat shock protein family (Hsp40) member B1)
- DNAJC4 (DnaJ heat shock protein family (Hsp40) member C4)
- ECM2 (extracellular matrix protein 2)
- EFNA3 (ephrin A3)
- ELP6 (elongator acetyltransferase complex subunit 6)
- EPHB4 (EPH receptor B4)
- FZR1 (fizzy and cell division cycle 20 related 1)
- GAMT (guanidinoacetate N-methyltransferase)
- GCNT4 (glucosaminyl (N-acetyl) transferase 4)
- GJC2 (gap junction protein gamma 2)
- GLRB (glycine receptor beta)
- GYPB (glycophorin B (MNS blood group))
- H3C8 (H3 clustered histone 8)
- HNF1A (HNF1 homeobox A)
- HSP90AA1 (heat shock protein 90 alpha family class A member 1)
- HSPA4L (heat shock protein family A (Hsp70) member 4 like)
- HSPB1 (heat shock protein family B (small) member 1)
- HSPH1 (heat shock protein family H (Hsp110) member 1)
- IL7R (interleukin 7 receptor)
- IRF4 (interferon regulatory factor 4)
- ITK (IL2 inducible T cell kinase)
- KLF5 (KLF transcription factor 5)
- KPLCE (KPRP N-terminal and LCE C-terminal like protein)
- LAMP3 (lysosome associated membrane protein 3)
- LMF1 (lipase maturation factor 1)
- MARK2 (microtubule affinity regulating kinase 2)
- MBNL2 (muscleblind like splicing regulator 2)
- MC1R (melanocortin 1 receptor)
- MEGF6 (multiple EGF like domains 6)
- MRNIP (MRN complex interacting protein)
- MSX2 (msh homeobox 2)
- NIPAL2 (NIPA like domain containing 2)
- NR4A1 (nuclear receptor subfamily 4 group A member 1)
- NTN1 (netrin 1)
- ODAM (odontogenic, ameloblast associated)
- OSGIN2 (oxidative stress induced growth inhibitor family member 2)
- P4HA2 (prolyl 4-hydroxylase subunit alpha 2)
- PAFAH2 (platelet activating factor acetylhydrolase 2)
- PCNX2 (pecanex 2)
- PCSK6 (proprotein convertase subtilisin/kexin type 6)
- PDCD6 (programmed cell death 6)
- PDE4DIP (phosphodiesterase 4D interacting protein)
- PLAAT3 (phospholipase A and acyltransferase 3)
- PON1 (paraoxonase 1)
- PPARD (peroxisome proliferator activated receptor delta)
- PPP2R3A (protein phosphatase 2 regulatory subunit B''alpha)
- PRB4 (proline rich protein BstNI subfamily 4)
- PRKCA (protein kinase C alpha)
- PXN (paxillin)
- RBM12B (RNA binding motif protein 12B)
- RGS12 (regulator of G protein signaling 12)
- RSPH14 (radial spoke head 14 homolog)
- RTEL1 (regulator of telomere elongation helicase 1)
- S100A14 (S100 calcium binding protein A14)
- SAMD4A (sterile alpha motif domain containing 4A)
- SERHL2 (serine hydrolase like 2)
- SERPINH1 (serpin family H member 1)
- SEZ6L (seizure related 6 homolog like)
- SEZ6L2 (seizure related 6 homolog like 2)
- SH3BP2 (SH3 domain binding protein 2)
- SLC35D2 (solute carrier family 35 member D2)
- SLC4A4 (solute carrier family 4 member 4)
- SLCO1A2 (solute carrier organic anion transporter family member 1A2)
- SNAP23 (synaptosome associated protein 23)
- SNPH (syntaphilin)
- SPATS2L (spermatogenesis associated serine rich 2 like)
- SPDEF (SAM pointed domain containing ETS transcription factor)
- SPIB (Spi-B transcription factor)
- SPOCK2 (SPARC (osteonectin), cwcv and kazal like domains proteoglycan 2)
- STAC (SH3 and cysteine rich domain)
- TAF1 (TATA-box binding protein associated factor 1)
- TGFBI (transforming growth factor beta induced)
- TMEM151B (transmembrane protein 151B)
- TNK2 (tyrosine kinase non receptor 2)
- TRD (T cell receptor delta locus)
- TRIM62 (tripartite motif containing 62)
- TRPC2 (transient receptor potential cation channel subfamily C member 2 (pseudogene))
- TUBG2 (tubulin gamma 2)
- UBTD1 (ubiquitin domain containing 1)
- ZNF208 (zinc finger protein 208)
- ZNF444 (zinc finger protein 444)
- ZNF768 (zinc finger protein 768)

Down-regulated or lower (100):
- DDX10 (DEAD-box helicase 10)
- HIRA (histone cell cycle regulator)
- CRYL1 (crystallin lambda 1)
- CHML (CHM like Rab escort protein)
- TAF1A (TATA-box binding protein associated factor, RNA polymerase I subunit A)
- TMEM177 (transmembrane protein 177)
- CD69 (CD69 molecule)
- RAC3 (Rac family small GTPase 3)
- PFAS (phosphoribosylformylglycinamidine synthase)
- H1-4 (H1.4 linker histone, cluster member)
- SARS2 (seryl-tRNA synthetase 2, mitochondrial)
- TTF2 (transcription termination factor 2)
- TMEM267 (transmembrane protein 267)
- SYNC (syncoilin, intermediate filament protein)
- ATXN2L (ataxin 2 like)
- PDZD7 (PDZ domain containing 7)
- UBE2G2 (ubiquitin conjugating enzyme E2 G2)
- RRP15 (ribosomal RNA processing 15 homolog)
- COLQ (collagen like tail subunit of asymmetric acetylcholinesterase)
- DDN (dendrin)
- KIAA0753 (KIAA0753)
- NSMF (NMDA receptor synaptonuclear signaling and neuronal migration factor)
- STAG3L4 (STAG3 cohesin complex component like 4 (pseudogene))
- TIPIN (TIMELESS interacting protein)
- FJX1 (four-jointed box kinase 1)
- AIRIM (AFG2 interacting ribosome maturation factor)
- ZNF215 (zinc finger protein 215)
- B4GALT2 (beta-1,4-galactosyltransferase 2)
- PUS7 (pseudouridine synthase 7)
- UNC119 (unc-119 lipid binding chaperone)
- ZBTB44 (zinc finger and BTB domain containing 44)
- LINC00115 (long independently transcribed non-coding RNA 115)
- SLC16A7 (solute carrier family 16 member 7)
- EEF2KMT (eukaryotic elongation factor 2 lysine methyltransferase)
- MTHFS (methenyltetrahydrofolate synthetase)
- CIAO3 (cytosolic iron-sulfur assembly component 3)
- IMPDH1 (inosine monophosphate dehydrogenase 1)
- REXO4 (RNA exonuclease 4)
- RFTN1 (raftlin, lipid raft linker 1)
- NPFFR1 (neuropeptide FF receptor 1)
- SLC38A6 (solute carrier family 38 member 6)
- CDR2L (cerebellar degeneration related protein 2 like)
- FOXN2 (forkhead box N2)
- IFIT2 (interferon induced protein with tetratricopeptide repeats 2)
- ADTRP (androgen dependent TFPI regulating protein)
- KBTBD11 (kelch repeat and BTB domain containing 11)
- HOXA1 (homeobox A1)
- ANKFY1 (ankyrin repeat and FYVE domain containing 1)
- SLC25A32 (solute carrier family 25 member 32)
- VPS37B (VPS37B subunit of ESCRT-I)
- SNHG20 (small nucleolar RNA host gene 20)
- PLCB3 (phospholipase C beta 3)
- NDUFAF7 (NADH:ubiquinone oxidoreductase complex assembly factor 7)
- POLR1HASP (POLR1H antisense, pseudogene)
- SLC39A14 (solute carrier family 39 member 14)
- ZBED1 (zinc finger BED-type containing 1)
- SLITRK5 (SLIT and NTRK like family member 5)
- CATSPERZ (catsper channel auxiliary subunit zeta)
- WASF1 (WASP family member 1)
- SNX15 (sorting nexin 15)
- SETD1A (SET domain containing 1A, histone lysine methyltransferase)
- FLT3 (fms related receptor tyrosine kinase 3)
- SLC25A15 (solute carrier family 25 member 15)
- DUSP2 (dual specificity phosphatase 2)
- OAS3 (2'-5'-oligoadenylate synthetase 3)
- FAM86B1 (family with sequence similarity 86 member B1 (gene/pseudogene))
- CHMP6 (charged multivesicular body protein 6)
- CCDC86 (coiled-coil domain containing 86)
- KIF21B (kinesin family member 21B)
- QTRT1 (queuine tRNA-ribosyltransferase catalytic subunit 1)
- GCH1 (GTP cyclohydrolase 1)
- LPAR2 (lysophosphatidic acid receptor 2)
- METTL1 (methyltransferase 1, tRNA methylguanosine)
- BHLHE41 (basic helix-loop-helix family member e41)
- ENDOG (endonuclease G)
- HYAL3 (hyaluronidase 3)
- METTL2B (methyltransferase 2B, tRNA N3-cytidine)
- JMJD4 (jumonji domain containing 4)
- TERT (telomerase reverse transcriptase)
- SMPD2 (sphingomyelin phosphodiesterase 2)
- RTL10 (retrotransposon Gag like 10)
- EDC4 (enhancer of mRNA decapping 4)
- METRN (meteorin, glial cell differentiation regulator)
- WDR3 (WD repeat domain 3)
- CBX4 (chromobox 4)
- COA7 (cytochrome c oxidase assembly factor 7)
- LOC202181
- IFIT1 (interferon induced protein with tetratricopeptide repeats 1)
- DLEU1 (deleted in lymphocytic leukemia 1)
- PRR14L (proline rich 14 like)
- AHDC1 (AT-hook DNA binding motif containing 1)
- RHOBTB1 (Rho related BTB domain containing 1)
- FLJ42627 (uncharacterized LOC645644)
- MYBBP1A (MYB binding protein 1a)
- MAP3K1 (mitogen-activated protein kinase kinase kinase 1)
- ACTR3B (actin related protein 3B)
- DDX31 (DEAD-box helicase 31)
- RSAD1 (radical S-adenosyl methionine domain containing 1)
- TRIM58 (tripartite motif containing 58)
- CIC (capicua transcriptional repressor)
